methylprednisolone-1567
Homo sapiens, Harmonizome dataset CMAP Signatures of Differentially Expressed Genes for Small Molecules

Set type: small molecule perturbation
Association: gene-small molecule associations by differential expression of gene following small molecule perturbation
Measurement: gene expression by microarray

Increased expression (98):
GNG3, NINJ2, LILRA6, KIF3C, LRTM1, TCN1, PEX7, WSB2, E2F1, SIPA1, CDK12, XPA, AXIN1, SH2D2A, PEX13, PTCD1, SIK2, SYN2, PPP1CB, IL13RA1, SDC2, MRTFB, IGFBP7, FBXW4, FLT3,
CCL20, ACSL1, MSH3, BICRA, SMARCA2, CALR, KIFC1, HTR4, AREG, GRK6, FPR1, PARP16, OLAH, TM2D1, SEC23B, SAT1, ADGRA2, CTIF, SLC16A10, LILRB3, PCIF1, ATG4B, SERINC5, SLC35E3, LOC202181,
RHOH, INSR, SLA, CPD, WWP2, VPS13C, ZNF701, PTPN18, PPIL2, PSIP1, TMT1A, ACAN, MIEF1, TFE3, SAMSN1, F3, AKT3, JAG1, NFAT5, MYO1C, BATF, KLF9, USB1, GRIP2, RECQL4,
MBD3, GNB1L, SRSF11, IL1R2, IRAK3, ATG2B, CEP68, RECK, PER1, BCAN, ZNF721, ACACB, AHR, STN1, SLC39A1, IRS2, NCR2, KDM2A, TSC22D3, UBL3, ABHD3, DUSP1, CTSB

Decreased expression (100):
AARS1, ABCC4, ACYP1, AMT, ANTKMT, ATP6V1H, BAP1, BATF3, BLMH, BMS1, BSG, CARHSP1, CCL2, CEP85, COA7, COG7, COMMD10, CTH, CTSH, CXCL8, CYBA, DCAF16, DGLUCY, DNAJC3, EIF2AK2,
EMP3, FCGR1BP, GADD45A, GDE1, GPR18, GTF2F2, IFI6, ITGAL, KIF3B, LAMP5, LRRC37A2, MAPKBP1, MCAT, MPP1, MPP3, MRM1, MRPL12, MTG1, MX2, NIP7, NME6, NOC2L, NOTCH1, NPM3, NR1D2,
NUP93, ODC1, OSGEP, P2RX4, PAK1IP1, PARL, PES1, PIKFYVE, PMPCA, PNPO, POLR3K, POU2F1, PRDX1, PSAT1, PSMC3, PTPN9, PTPRCAP, PUM3, RAB11FIP5, RNF220, RNH1, RPE, RPL23AP32, RSF1, RUVBL1,
SENP2, SLC1A5, SLC7A5, SMARCAL1, STIP1, STK39, STRA13, TAC3, TASL, TEX30, THOP1, TMEM14A, TOP2B, TOPORS, TPCN1, TRPV2, TSG101, WDR12, XAF1, XPO7, ZFTA, ZNF12, ZNF197, ZNF536, ZNF85
